Methyl aminolevulinate (hydrochloride)_CFPAC-1
Homo sapiens, Harmonizome dataset Tahoe Therapeutics Tahoe 100M Perturbation Atlas

Methyl aminolevulinate (hydrochloride) perturbation in CFPAC-1 cell line (Tahoe Therapeutics)

Set type: drug perturbation
Association: gene-drug perturbation associations by differential expression of gene following drug perturbation
Measurement: gene expression by RNA-seq

Increased expression (100):
NAMPT, SPTBN1, FTH1, RBPJ, SPAG9, ITGB1, MYH9, FAM13A, TSC22D2, HIF1A, VEGFA, HSP90AB1, CCNY, FHIP1A, RBM39, KMT2E, PTMA, ADAM9, TMSB4X, APP, DHX15, ELL2, UBA6, AKAP12, CCNL1,
HELZ, DYRK1A, NUP58, OGA, HNRNPU, MAP4K4, TOP1, MEF2A, BTAF1, ANKRD11, FXR1, PPP1R15A, NPM1, CDC73, WAC, MATR3, RTN4, WSB1, CTNND1, KDM3A, TFG, NPEPPS, HNRNPC, RAB6A, YTHDC1,
MARCHF6, USP3, GPCPD1, BHLHE40, TRA2A, RLF, AKAP13, ZNF292, PRRC2C, ARRDC3, RAB8B, ABI1, RAB1A, DDIT4, FLNB, PDIA6, KDM6A, YME1L1, NPTN, PTPN12, CASC3, FAM162A, CALR, ERRFI1, SEC23A,
RIOK3, HNRNPA1, PJA2, FNBP1L, UBE2D3, CLIP4, PPP1R15B, G0S2, QKI, ATP13A3, VEZT, ZFC3H1, GSK3B, SUCO, PPP2R2A, CTNNA1, KANSL1, GARS1, HOOK2, OSBPL9, KMT2C, DSCAM, MCTP1, P4HA1, LUC7L3

Decreased expression (100):
GAPDH, MMP7, TMSB10, MT2A, IFI27, KRT19, HLA-B, FTL, CP, ISG15, APOL1, S100A6, MAML2, HMGA1, IGFBP3, EFNA5, RPLP1, PARP14, RPL19, IFI6, RPL23, RNF213, RPS8, LCN2, CD55,
ZSWIM6, VIM, TM4SF1, RAD51B, IFIT3, PKM, RPS29, SLC38A1, S100A10, PITPNC1, COXFA4L3, RPL35A, RPL34, IFITM1, MX2, TPT1, RPS19, LAMA4, EGR1, F3, STAT1, SP100, NRG3, IFITM3, ENO1,
PDE4D, ITGA2, PLAT, MX1, PCDH7, RPL31, TPM4, OSMR, BPTF, PMP22, SERPINA1, ACTG1, RPS21, ZFP36L1, ZBTB20, IFIT2, IFI16, ALCAM, HMGA2, RPS24, EXT1, EIF2AK2, CDCP1, AGAP1, RPL9,
RPL37A, RSAD2, RPS23, DDX60L, SAMD9, RPS14, ANXA4, NABP1, RPS25, TMC5, RIGI, ARHGAP26, S100A11, EGFR, CDK6, CNRIP1, HERC4, MT1E, HDAC9, ZMYND8, TAGLN2, NCKAP5, SLC12A2, MT1X, BRIP1
